Abemaciclib_NCI-H2030
Homo sapiens, Harmonizome dataset Tahoe Therapeutics Tahoe 100M Perturbation Atlas

Abemaciclib perturbation in NCI-H2030 cell line (Tahoe Therapeutics)

Set type: drug perturbation
Association: gene-drug perturbation associations by differential expression of gene following drug perturbation
Measurement: gene expression by RNA-seq

Increased expression (100):
- ROBO2 (roundabout guidance receptor 2)
- GAPDH (glyceraldehyde-3-phosphate dehydrogenase)
- ZFAND3 (zinc finger AN1-type containing 3)
- HSPA5 (heat shock protein family A (Hsp70) member 5)
- ARIH1 (ariadne RBR E3 ubiquitin protein ligase 1)
- GLS2 (glutaminase 2)
- GOLGA4 (golgin A4)
- P4HB (prolyl 4-hydroxylase subunit beta)
- SAMD4A (sterile alpha motif domain containing 4A)
- IER3 (immediate early response 3)
- COPA (coat protein complex I subunit alpha)
- FNDC3B (fibronectin type III domain containing 3B)
- USP36 (ubiquitin specific peptidase 36)
- RAB1A (RAB1A, member RAS oncogene family)
- HSP90B1 (heat shock protein 90 beta family member 1)
- WAC (WW domain containing adaptor with coiled-coil)
- ERO1A (endoplasmic reticulum oxidoreductase 1 alpha)
- ASH1L (ASH1 like histone lysine methyltransferase)
- NFAT5 (nuclear factor of activated T cells 5)
- PLOD2 (procollagen-lysine,2-oxoglutarate 5-dioxygenase 2)
- RPLP1 (ribosomal protein lateral stalk subunit P1)
- MT2A (metallothionein 2A)
- DNAJC1 (DnaJ heat shock protein family (Hsp40) member C1)
- TOP1 (DNA topoisomerase I)
- MARK3 (microtubule affinity regulating kinase 3)
- ABL2 (ABL proto-oncogene 2, non-receptor tyrosine kinase)
- UBR5 (ubiquitin protein ligase E3 component n-recognin 5)
- ANKRD11 (ankyrin repeat domain 11)
- HNRNPC (heterogeneous nuclear ribonucleoprotein C)
- ZEB1 (zinc finger E-box binding homeobox 1)
- TRIO (trio Rho guanine nucleotide exchange factor)
- STAT3 (signal transducer and activator of transcription 3)
- RAB7A (RAB7A, member RAS oncogene family)
- ZSWIM6 (zinc finger SWIM-type containing 6)
- S100A6 (S100 calcium binding protein A6)
- FMNL2 (formin like 2)
- OLA1 (Obg like ATPase 1)
- BIRC6 (baculoviral IAP repeat containing 6)
- KTN1 (kinectin 1)
- SOD2 (superoxide dismutase 2)
- PRRC2C (proline rich coiled-coil 2C)
- NOP58 (NOP58 ribonucleoprotein)
- PPP6R3 (protein phosphatase 6 regulatory subunit 3)
- FAM107B (family with sequence similarity 107 member B)
- PUM2 (pumilio RNA binding family member 2)
- DIP2B (DIP2 acetate--CoA ligase B (putative))
- ELL2 (elongation factor for RNA polymerase II 2)
- RAB3GAP1 (RAB3 GTPase activating protein catalytic subunit 1)
- RABGEF1 (RAB guanine nucleotide exchange factor 1)
- HLA-B (major histocompatibility complex, class I, B)
- RBM6 (RNA binding motif protein 6)
- ACTR3 (actin related protein 3)
- MCL1 (MCL1 apoptosis regulator, BCL2 family member)
- TSC22D2 (TSC22 domain family member 2)
- PTK2 (protein tyrosine kinase 2)
- TM9SF3 (transmembrane 9 superfamily member 3)
- CNOT1 (CCR4-NOT transcription complex subunit 1)
- ITCH (itchy E3 ubiquitin protein ligase)
- CHD1 (chromodomain helicase DNA binding protein 1)
- MED13 (mediator complex subunit 13)
- MGAT5 (alpha-1,6-mannosylglycoprotein 6-beta-N-acetylglucosaminyltransferase)
- SENP6 (SUMO specific peptidase 6)
- CFLAR (CASP8 and FADD like apoptosis regulator)
- NUP98 (nucleoporin 98 and 96 precursor)
- SLC4A7 (solute carrier family 4 member 7)
- RBM39 (RNA binding motif protein 39)
- XRCC5 (X-ray repair cross complementing 5)
- RBM25 (RNA binding motif protein 25)
- NCKAP1 (NCK associated protein 1)
- NHSL1 (NHS like 1)
- PTGES2 (prostaglandin E synthase 2)
- CYTH1 (cytohesin 1)
- SUPT6H (SPT6 homolog, histone chaperone and transcription elongation factor)
- GBE1 (1,4-alpha-glucan branching enzyme 1)
- LAMC2 (laminin subunit gamma 2)
- TRA2A (transformer 2 alpha homolog)
- MYH9 (myosin heavy chain 9)
- ASCC3 (activating signal cointegrator 1 complex subunit 3)
- PPP4R3A (protein phosphatase 4 regulatory subunit 3A)
- NFKB1 (nuclear factor kappa B subunit 1)
- FTO (FTO alpha-ketoglutarate dependent dioxygenase)
- SRP54 (signal recognition particle 54)
- GALNT2 (polypeptide N-acetylgalactosaminyltransferase 2)
- POLR2A (RNA polymerase II subunit A)
- CTBP2 (C-terminal binding protein 2)
- RPS4Y1 (ribosomal protein S4 Y-linked 1)
- HSPA8 (heat shock protein family A (Hsp70) member 8)
- IGFBP3 (insulin like growth factor binding protein 3)
- CAPZB (capping actin protein of muscle Z-line subunit beta)
- NUMB (NUMB endocytic adaptor protein)
- FUS (FUS DNA/RNA binding protein)
- ZC3HAV1 (zinc finger CCCH-type containing, antiviral 1)
- TENT2 (terminal nucleotidyltransferase 2)
- ABTB2 (ankyrin repeat and BTB domain containing 2)
- EIF3E (eukaryotic translation initiation factor 3 subunit E)
- ANKRD12 (ankyrin repeat domain 12)
- BRD2 (bromodomain containing 2)
- PSME4 (proteasome activator subunit 4)
- PUM1 (pumilio RNA binding family member 1)
- PMEPA1 (prostate transmembrane protein, androgen induced 1)

Decreased expression (100):
- TXNRD1 (thioredoxin reductase 1)
- HSP90AA1 (heat shock protein 90 alpha family class A member 1)
- VIM (vimentin)
- SLC38A2 (solute carrier family 38 member 2)
- TOP2A (DNA topoisomerase II alpha)
- PABPC1 (poly(A) binding protein cytoplasmic 1)
- AKAP12 (A-kinase anchoring protein 12)
- ERBIN (erbb2 interacting protein)
- IGF2 (insulin like growth factor 2)
- TMSB10 (thymosin beta 10)
- GPRC5A (G protein-coupled receptor class C group 5 member A)
- RICTOR (RPTOR independent companion of MTOR complex 2)
- MAML3 (mastermind like transcriptional coactivator 3)
- THSD4 (thrombospondin type 1 domain containing 4)
- GRAMD1B (GRAM domain containing 1B)
- BICC1 (BicC family RNA binding protein 1)
- CITED2 (Cbp/p300 interacting transactivator with ED-rich tail 2)
- NQO1 (NAD(P)H quinone dehydrogenase 1)
- NEGR1 (neuronal growth regulator 1)
- PDE4D (phosphodiesterase 4D)
- POTEF (POTE ankyrin domain family member F)
- CSGALNACT1 (chondroitin sulfate N-acetylgalactosaminyltransferase 1)
- TNRC6B (trinucleotide repeat containing adaptor 6B)
- ZFHX3 (zinc finger homeobox 3)
- PPP3CA (protein phosphatase 3 catalytic subunit alpha)
- FGB (fibrinogen beta chain)
- HDAC9 (histone deacetylase 9)
- CRIM1 (cysteine rich transmembrane BMP regulator 1)
- TFPI2 (tissue factor pathway inhibitor 2)
- NTN4 (netrin 4)
- EDIL3 (EGF like and discoidin domains 3)
- MBNL1 (muscleblind like splicing regulator 1)
- SYNE2 (spectrin repeat containing nuclear envelope protein 2)
- ANKRD28 (ankyrin repeat domain 28)
- NUCKS1 (nuclear casein kinase and cyclin dependent kinase substrate 1)
- TMEM123 (transmembrane protein 123)
- TBC1D8 (TBC1 domain family member 8)
- LANCL1 (LanC like glutathione S-transferase 1)
- CENPF (centromere protein F)
- BABAM2 (BRISC and BRCA1 A complex member 2)
- TBC1D5 (TBC1 domain family member 5)
- MAP1LC3B (microtubule associated protein 1 light chain 3 beta)
- AHR (aryl hydrocarbon receptor)
- ZBTB20 (zinc finger and BTB domain containing 20)
- UTRN (utrophin)
- ECT2 (epithelial cell transforming 2)
- RAD51B (RAD51 paralog B)
- FOXP1 (forkhead box P1)
- STC1 (stanniocalcin 1)
- FBXL20 (F-box and leucine rich repeat protein 20)
- BNIP3L (BCL2 interacting protein 3 like)
- PRR16 (proline rich 16)
- PAWR (pro-apoptotic WT1 regulator)
- THBS1 (thrombospondin 1)
- SLC2A3 (solute carrier family 2 member 3)
- ADGRG6 (adhesion G protein-coupled receptor G6)
- PTP4A1 (protein tyrosine phosphatase 4A1)
- VDAC1 (voltage dependent anion channel 1)
- NFIA (nuclear factor I A)
- SEMA3A (semaphorin 3A)
- SRGAP1 (SLIT-ROBO Rho GTPase activating protein 1)
- NRG1 (neuregulin 1)
- AKAP13 (A-kinase anchoring protein 13)
- YY1 (YY1 transcription factor)
- PTMA (prothymosin alpha)
- NCEH1 (neutral cholesterol ester hydrolase 1)
- YWHAZ (tyrosine 3-monooxygenase/tryptophan 5-monooxygenase activation protein zeta)
- IGFBP4 (insulin like growth factor binding protein 4)
- DDAH1 (dimethylarginine dimethylaminohydrolase 1)
- HMGA1 (high mobility group AT-hook 1)
- FGG (fibrinogen gamma chain)
- DOCK5 (dedicator of cytokinesis 5)
- RAD21 (RAD21 cohesin complex component)
- DYNC1H1 (dynein cytoplasmic 1 heavy chain 1)
- TPX2 (TPX2 microtubule nucleation factor)
- CAP1 (cyclase associated actin cytoskeleton regulatory protein 1)
- TPM4 (tropomyosin 4)
- ARHGEF12 (Rho guanine nucleotide exchange factor 12)
- TFPI (tissue factor pathway inhibitor)
- EGR1 (early growth response 1)
- ARHGAP29 (Rho GTPase activating protein 29)
- YBX3 (Y-box binding protein 3)
- ARHGEF28 (Rho guanine nucleotide exchange factor 28)
- RPS6KA5 (ribosomal protein S6 kinase A5)
- ARL6IP1 (ARL6 interacting reticulophagy regulator 1)
- KLF6 (KLF transcription factor 6)
- SLC35F3 (solute carrier family 35 member F3)
- ATXN3 (ataxin 3)
- MYOF (myoferlin)
- MORF4L1 (mortality factor 4 like 1)
- TAGLN2 (transgelin 2)
- BIRC3 (baculoviral IAP repeat containing 3)
- DPYSL2 (dihydropyrimidinase like 2)
- MKI67 (marker of proliferation Ki-67)
- LAPTM4A (lysosomal protein transmembrane 4 alpha)
- RNF213 (ring finger protein 213)
- EXOC4 (exocyst complex component 4)
- MAP3K5 (mitogen-activated protein kinase kinase kinase 5)
- MTHFD1L (methylenetetrahydrofolate dehydrogenase (NADP+ dependent) 1 like)
- CHN1 (chimerin 1)
